Gene set: Comparison Bioprinted Different Conformations GSE138733 1
Species: Homo sapiens
Database: Enrichr library RNAseq Automatic GEO Signatures Human
Study: GSE138733
Set type: genes differentially expressed between conditions of a GEO RNA-seq study

Up-regulated or higher (250):
ESM1 NOTCH4 PALMD DEPP1 NPY1R INHBB CLEC14A TEK B3GNT9 ITGA2 ERG FAM89A KCNQ3 SOX17 BAALC SCARF1 TIPE1 TMSB4X IER3 RASGRP3 FAM124B C2CD4B GRID2 ADAM19 ADM
CDK2AP1 CPT1C RPS6KA2 FZD8 FIBIN MEOX1 CHST1 RGS5 GJA4 GSTT2 PCDH1 ANGPT2 PKDCC FSTL5 TACC1 LDLRAD4 COL15A1 TAGLN SEL1L3 MCAM PTCHD1 A2M ST8SIA4 MRC1 CCN3
LMO2 FLT1 GPRIN3 F2RL3 AFAP1L1 TRIB3 COL9A1 CSRP1 CSRP2 C1QTNF5 INKA1 CHODL IGF2 TNFAIP2 DIPK2B TWIST1 BASP1 KDR STAB1 SCX TAL1 ARHGEF15 EPYC SH2D3C IGFBP3
DPP6 STC1 CBLN2 PGF AC009299.4 S1PR5 CPNE2 RBM24 HLA-B PIK3CG APOD CD40 PTN N4BP3 B2M GASK1B CREG2 CTHRC1 GFOD1 GIMAP4 CAVIN3 RFPL2 ID3 CAPN6 TLNRD1
GFRA1 ARHGDIB PCSK6 SRPX2 GIMAP5 THY1 S100A11 IFITM2 COL24A1 TIE1 CD109 CDH5 PEA15 SHC3 ASTN1 CHRM3 ACTC1 HPGD BCL6B RASL11B MAPK11 RGS2 PLK2 KLHL4 THSD1
CD93 HLX PRSS23 LGALS1 B3GALT2 DLL4 SPRY4 GJA1 RPP25 SEMA6B PTPRB RNASE1 LAPTM5 EGFL7 KCNA5 APOLD1 CD34 ICAM2 ECSCR BAMBI ADAM15 GPC5 MEF2C TTC9 PCDH12
ID1 GIMAP6 RNASE6 PLAU FAM43A ADORA2A EXOC3L1 TBX2 ADAMTSL1 MGP CRIP2 PECAM1 ENTPD1 ACKR3 MYH3 PRR29 MYZAP TRIM16 FAM181B ADAMTS10 CBLN1 RASIP1 TDRD10 TUBB6 LRATD1
KHDRBS3 SYNPR NPDC1 PPP1R18 APLNR PIK3R6 GALNT18 ACVRL1 ITM2A SP6 FABP5 MYCT1 PIEZO1 ADGRL4 SCN9A S100A6 PTPRM PCOLCE2 JAM3 ANGPTL4 TNFSF10 SHE FLT4 LHFPL6 CDKN1A
SPNS2 AQP1 CXCR4 PALD1 HLA-E NOS3 TMEM255B LPL LYVE1 PPP1R16B TBC1D9 PRND TNFRSF10D CAVIN1 TCEAL7 GRAP RP11-693N9.2 PENK MMRN2 PROCR DISC1 PLVAP FMOD GTF3A GYPC
TM4SF18 EMP1 FILIP1 S1PR1 DUSP6 ANXA2R GNG2 C1orf54 SLC1A3 RASSF2 CDH8 HIC1 SNCG ITGA9 GRP DCN MEIS1 GNG11 PMP22 RCN3 TNFRSF4 GATA2 SNCAIP RGS3 MEOX2

Down-regulated or lower (250):
SKAP2, SLC27A2, TINAG, UGT2B7, CLU, KRT8, SLC39A11, TFEC, PTGR1, TMEM169, REPS2, SLC7A2, CIDEB, EPB41L5, TMEM176A, MINDY2, TMBIM6, NDFIP2, VTN, HHLA2, RHOBTB1, AQP6, AGPAT3, ERBB4, CRYZ,
OCLN, PPM1L, RAB29, ANK3, SLC44A3, TMEM123, MTRNR2L3, SLC7A7, RHPN2, GCNT4, UGT3A2, PPP1R14C, UGCG, FGFR3, CLEC18B, AK4, UGT3A1, TSPAN12, ENTPD5, TMED5, OCA2, SNTB1, STK32A, TSPAN33, ENPP3,
PDZK1, TNFRSF19, LRP11, BNIP3, PLCH1, TSPAN1, LARP4, UGT2B11, SLC1A1, PTPRJ, PITX2, LRRC19, FGB, FGFR4, BLOC1S5, MT1X, PAIP2B, ELOVL7, ZNF697, ATP1B1, ADH6, TMEM176B, SHANK2, THRB, SDC4,
DDC, GPAT3, SLC34A1, ADGRD1, SLC16A12, ASS1, ERBB3, PGM5, CIMAP3, PARD6B, LIPG, SLC37A4, ASAH1, DPP4, KIF16B, CLEC18A, RBM47, EMID1, ACO1, BKGD, CDS1, KIF21A, AMACR, PRLR, SLC30A1,
ALDH6A1, C2orf72, ITGB3, VIL1, GK, OGDHL, LRRK2, CAMK2N1, TRIM6, PRKAA2, SLC5A8, SLC3A1, LRP2, MTRNR2L10, TAX1BP1, SLC13A3, HIBADH, CLRN3, PARM1, SCIN, SLC16A10, CD24, JAG1, DCPH1, USP53,
ACAA2, PLOD2, STAT1, SLC16A4, PRR15, EDNRB, GLB1L2, TMEM245, SLC44A4, GPX3, TXNIP, SPEF2, CPD, DAB2, DTX4, MOB3B, FMO1, GIPC2, SLC6A13, SEC14L6, AGMAT, EPHX2, CDH2, DRC7, MAP7,
CHPT1, CCDC198, ALDH4A1, HOOK1, HNF4A, TRIM71, PTPN13, FREM1, DRAM1, CD9, FAM199X, PPARGC1A, WDR72, RIDA, CXADR, LMBRD1, CA2, SLC39A4, SGK2, AIG1, FLRT3, LMO7, HPN, SEMA5A, GUCY1B1,
MPC2, FCRLB, IYD, MYO5B, ATP13A3, MANBA, SPATA13, SPTLC2, BCHE, A1CF, SORBS2, KLHL1, MST1L, C11orf87, ZNF704, KLF5, GPD1, MYO6, DCDC2, ADAMTS16, MACIR, HGD, XPR1, DSG2, IGSF1,
RBM20, PBLD, HNF4G, MIA2, SLC13A1, GPR160, ALDH1A1, NCR3LG1, ADAMTS1, CRYL1, NHS, BHMT, CLDN7, SLC39A5, SEMA3D, LGMN, C1orf115, AFP, SERPINF2, ZBTB38, SLC47A1, KCNJ15, SMIM24, STRADB, KIAA1958,
KCNJ16, DOK6, COBLL1, BICC1, MSRB1, COL19A1, DSC2, MITF, KRT19, CUBN, KRT18, ACVR2B, TMEM171, RASL12, MME, RAB3IP, MOXD1, YPEL2, RALGPS2, EPCAM, GATM, SLC4A4, GLYATL1, CERT1, SIAE
